CPC006 HCT116 6H-sid 26681509-88.8
Homo sapiens, Enrichr library LINCS L1000 Chem Pert

Set type: genes differentially expressed after treatment with a drug or compound
Resource: https://clue.io/

Up-regulated or higher (111):
STX16 NABP1 XPNPEP2 AVEN EHMT1 TMEM258 FNDC4 PPFIBP2 ABR SNCA GRWD1 ALDOB HDC ATG9A CRY2 SYNGR3 ALG8 CEP72 CDHR1 UBQLN2 CEP76 ATP2B3 BTF3P11 REX1BD NVL
MAP3K7 CASKIN2 ZNF287 FBXL12 DSG2 CTBP2 MAIP1 GABRA4 SLC27A3 NAXD CALM1 HLF CNPY3 ERLIN1 POLE2 TFDP1 ADH5 CDC14B SQOR PLS1 CLN3 ACTG1 EP300 SMC1A CAPN10
IL1B PRB1 CHCHD7 RFX1 CORO1A ANKRD12 KIF5C LOXL1 CLCNKB DYRK1A DYNC2LI1 ARHGEF3 WDR26 C2CD5 ENPP1 PAX4 PTK2B CACNA1G HLTF ASRGL1 LRBA BCAT2 BATF ANP32A FMO2
VWA7 DOCK6 MNAT1 POLD4 PLCE1 ARL4C CCL25 HEBP1 MPIG6B ADCY9 ADSL CHD1L DR1 APEH GDI2 C11ORF48 STX1A CCDC144A C5 CCL5 DDX31 CCDC22 DNMT3L DHRS2 ASB4
HNRNPAB CLEC4A AKR1B1 EPOR AP1M2 HSD17B11 DBH TRIM13 ARPC2 FAM215A CD81

Down-regulated or lower (63):
- EED (embryonic ectoderm development)
- ZNHIT3 (zinc finger HIT-type containing 3)
- REEP5 (receptor accessory protein 5)
- ZNHIT2 (zinc finger HIT-type containing 2)
- KCND3 (potassium voltage-gated channel subfamily D member 3)
- XRCC6 (X-ray repair cross complementing 6)
- PKLR (pyruvate kinase L/R)
- ZSCAN12 (zinc finger and SCAN domain containing 12)
- YRDC (yrdC N6-threonylcarbamoyltransferase domain containing)
- TMCO1 (transmembrane and coiled-coil domains 1)
- ZYX (zyxin)
- DSP (desmoplakin)
- CLINT1 (clathrin interactor 1)
- ZSCAN16 (zinc finger and SCAN domain containing 16)
- PCBD1 (pterin-4 alpha-carbinolamine dehydratase 1)
- LINC01565 (long independently transcribed non-coding RNA 1565)
- ARHGAP28 (Rho GTPase activating protein 28)
- DTNA (dystrobrevin alpha)
- APOA1 (apolipoprotein A1)
- REEP4 (receptor accessory protein 4)
- NRXN2 (neurexin 2)
- ATAT1 (alpha tubulin acetyltransferase 1)
- CHD3 (chromodomain helicase DNA binding protein 3)
- FGA (fibrinogen alpha chain)
- FZD7 (frizzled class receptor 7)
- EPAS1 (endothelial PAS domain protein 1)
- SOX11 (SRY-box transcription factor 11)
- BHMT2 (betaine--homocysteine S-methyltransferase 2)
- BLCAP (BLCAP apoptosis inducing factor)
- LRP3 (LDL receptor related protein 3)
- NPEPL1 (aminopeptidase like 1)
- SPAG7 (sperm associated antigen 7)
- RPA1 (replication protein A1)
- ZNF783 (zinc finger protein 783)
- PPP2R5B (protein phosphatase 2 regulatory subunit B'beta)
- OGFOD2 (2-oxoglutarate and iron dependent oxygenase domain containing 2)
- APLNR (apelin receptor)
- ARPP19 (cAMP regulated phosphoprotein 19)
- EFCAB11 (EF-hand calcium binding domain 11)
- ELK4 (ETS transcription factor ELK4)
- WASHC3 (WASH complex subunit 3)
- YKT6 (YKT6 vesicular SNARE protein)
- CEP135 (centrosomal protein 135)
- KLF9 (KLF transcription factor 9)
- DTNB (dystrobrevin beta)
- ABCF1 (ATP binding cassette subfamily F member 1)
- RUVBL1 (RuvB like AAA ATPase 1)
- CCKBR (cholecystokinin B receptor)
- RREB1 (ras responsive element binding protein 1)
- EIF1AX (eukaryotic translation initiation factor 1A X-linked)
- HUS1 (HUS1 checkpoint clamp component)
- ZNF787 (zinc finger protein 787)
- PPP1R14B (protein phosphatase 1 regulatory inhibitor subunit 14B)
- HAVCR1 (hepatitis A virus cellular receptor 1)
- HLA-DMA (major histocompatibility complex, class II, DM alpha)
- API5 (apoptosis inhibitor 5)
- ZNF79 (zinc finger protein 79)
- MTCL1 (microtubule crosslinking factor 1)
- FERMT2 (FERM domain containing kindlin 2)
- CYP2A7 (cytochrome P450 family 2 subfamily A member 7)
- DUSP7 (dual specificity phosphatase 7)
- FAM234B (family with sequence similarity 234 member B)
- ZNHIT6 (zinc finger HIT-type containing 6)
